Gene set: Torasemide
Species: Homo sapiens
Database: Enrichr library Proteomics Drug Atlas 2023
Set type: proteins whose abundance changes after treatment with a compound
Resource: https://www.nature.com/articles/s41587-022-01539-0

Up-regulated or higher (147):
MMACHC, PEMT, RTL8C, MACC1, ZMYND11, ZFAND2A, OPHN1, NCAPH2, ITGB8, KANK3, MKRN3, MCFD2, STC2, TRIM9, SRSF2, MDP1, HSBP1, RBAK, MEGF6, HGH1, ABRACL, TBC1D32, DHRS13, BCAS2, GID8,
SP2, FAM234B, HNRNPU, SPC24, HACD1, NRP1, TAF9B, TMEM9, BOLA1, UQCRFS1, SYTL3, IKZF5, ZBTB39, DEPDC7, N4BP2, TEDC1, ZC3H12A, FCHO1, TIMM8B, ZSWIM7, CPA4, USB1, EGR1, DCTPP1, ZNF431,
CCDC158, CRPPA, ANKRD2, HPS4, MED29, BBS7, MYCBP, BLOC1S4, RPL26, ATXN7, SON, RPS25, PCBD1, CCHCR1, FANCE, TCHP, RPLP1, PRIMPOL, ABCB1, PPP1R12B, NDST1, F3, PRR3, MARCHF7, ZNF92,
LCORL, HERC3, ZC3H6, ZBTB1, ZNF354A, PLK1, NRM, GPN3, DUSP22, MIGA2, TRNP1, ARHGEF28, CDK14, PROSER3, RELCH, PXN, FAT4, KLHL26, TBC1D31, ZNF362, POLR2I, IER2, PIP4P2, RPE, PFDN1,
CETN1, GDPGP1, MYO7B, GINS2, ZNF250, NFE2L3, TMTC2, FKTN, NAA50, MAD2L1BP, CENPM, TMEM200A, TNFRSF6B, CLTCL1, PLD6, CCDC170, ZC3H4, ZBTB43, HIF1A, PER2, PRKCG, CTDSP1, MAGEF1, TMCO6, PRMT6,
TRMT44, PPHLN1, ANKRD13D, MADD, CPSF4, PIP5K1A, ERCC8, KPNA5, DST, YY1AP1, BCL6, CNTRL, RPL13, BBS10, MAGEA12, CENPO, HFM1, EXT1, TMSB10, FAAP24, HRH1, RNF7

Down-regulated or lower (142):
- ABHD4 (abhydrolase domain containing 4, N-acyl phospholipase B)
- ABTB1 (ankyrin repeat and BTB domain containing 1)
- ADCY6 (adenylate cyclase 6)
- ADGRE2 (adhesion G protein-coupled receptor E2)
- ANGPTL4 (angiopoietin like 4)
- ANTXR1 (ANTXR cell adhesion molecule 1)
- AZGP1 (alpha-2-glycoprotein 1, zinc-binding)
- BLOC1S3 (biogenesis of lysosomal organelles complex 1 subunit 3)
- BSDC1 (BSD domain containing 1)
- CALU (calumenin)
- CARD19 (caspase recruitment domain family member 19)
- CBR1 (carbonyl reductase 1)
- CBR3 (carbonyl reductase 3)
- CCDC15 (coiled-coil domain containing 15)
- CD63 (CD63 molecule)
- CDC42EP3 (CDC42 effector protein 3)
- CDKN1A (cyclin dependent kinase inhibitor 1A)
- CDS1 (CDP-diacylglycerol synthase 1)
- CEMIP (cell migration inducing hyaluronidase 1)
- CIAO2A (cytosolic iron-sulfur assembly component 2A)
- CLTA (clathrin light chain A)
- COL14A1 (collagen type XIV alpha 1 chain)
- COX7A2 (cytochrome c oxidase subunit 7A2)
- CYBA (cytochrome b-245 alpha chain)
- DAP (death associated protein)
- DEDD (death effector domain containing)
- DMD (dystrophin)
- DNAJC22 (DnaJ heat shock protein family (Hsp40) member C22)
- DOHH (deoxyhypusine hydroxylase)
- DOLK (dolichol kinase)
- DTWD2 (DTW motif tRNA-uridine aminocarboxypropyltransferase 2)
- EPHX4 (epoxide hydrolase 4)
- ERBB3 (erb-b2 receptor tyrosine kinase 3)
- ERICH5 (glutamate rich 5)
- F13A1 (coagulation factor XIII A chain)
- FAM124A (family with sequence similarity 124 member A)
- FASTK (Fas activated serine/threonine kinase)
- FBRSL1 (fibrosin like 1)
- FGB (fibrinogen beta chain)
- FN1 (fibronectin 1)
- FTH1 (ferritin heavy chain 1)
- FTL (ferritin light chain)
- FZD2 (frizzled class receptor 2)
- GATA2 (GATA binding protein 2)
- GDF15 (growth differentiation factor 15)
- GK5 (glycerol kinase 5)
- GLMP (glycosylated lysosomal membrane protein)
- GLRX (glutaredoxin)
- GNPTAB (N-acetylglucosamine-1-phosphate transferase subunits alpha and beta)
- GRAMD2A (GRAM domain containing 2A)
- HBA1 (hemoglobin subunit alpha 1)
- HERPUD1 (homocysteine inducible ER protein with ubiquitin like domain 1)
- HMBOX1 (homeobox containing 1)
- HSD11B2 (hydroxysteroid 11-beta dehydrogenase 2)
- ICA1 (islet cell autoantigen 1)
- IFI30 (IFI30 lysosomal thiol reductase)
- IFITM3 (interferon induced transmembrane protein 3)
- IL13RA1 (interleukin 13 receptor subunit alpha 1)
- JPT1 (Jupiter microtubule associated homolog 1)
- LCP1 (lymphocyte cytosolic protein 1)
- LZTS1 (leucine zipper tumor suppressor 1)
- MARCKS (myristoylated alanine rich protein kinase C substrate)
- MARCKSL1 (MARCKS like 1)
- MAX (MYC associated transcriptional regulator X)
- MCOLN3 (mucolipin TRP cation channel 3)
- MED4 (mediator complex subunit 4)
- METTL22 (methyltransferase 22, Kin17 lysine)
- MIER2 (MIER family member 2)
- MLXIPL (MLX interacting protein like)
- MNX1 (motor neuron and pancreas homeobox 1)
- MPZL2 (myelin protein zero like 2)
- MSLN (mesothelin)
- MYL6 (myosin light chain 6)
- MYO18B (myosin XVIIIB)
- MYORG (myogenesis regulating glycosidase)
- NDFIP1 (Nedd4 family interacting protein 1)
- NDOR1 (NADPH dependent diflavin oxidoreductase 1)
- NDUFS4 (NADH:ubiquinone oxidoreductase subunit S4)
- NFKBIL1 (NFKB inhibitor like 1)
- NIPA1 (NIPA magnesium transporter 1)
- NQO1 (NAD(P)H quinone dehydrogenase 1)
- NRBF2 (nuclear receptor binding factor 2)
- NRIP1 (nuclear receptor interacting protein 1)
- NUDT18 (nudix hydrolase 18)
- OSTM1 (osteoclastogenesis associated transmembrane protein 1)
- PDCD2L (programmed cell death 2 like)
- PDE3B (phosphodiesterase 3B)
- PEX16 (peroxisomal biogenesis factor 16)
- PEX26 (peroxisomal biogenesis factor 26)
- PFKFB1 (6-phosphofructo-2-kinase/fructose-2,6-biphosphatase 1)
- PIP (prolactin induced protein)
- PLEKHB1 (pleckstrin homology domain containing B1)
- POLR2M (RNA polymerase II subunit M)
- PRKCSH (PRKCSH beta subunit of glucosidase II)
- PRMT2 (protein arginine methyltransferase 2)
- PRMT8 (protein arginine methyltransferase 8)
- PSEN2 (presenilin 2)
- PSME1 (proteasome activator subunit 1)
- PTK6 (protein tyrosine kinase 6)
- PTTG1IP (PTTG1 interacting protein)
- RAB24 (RAB24, member RAS oncogene family)
- RAP2C (RAP2C, member of RAS oncogene family)
- RBL2 (RB transcriptional corepressor like 2)
- RCBTB1 (RCC1 and BTB domain containing protein 1)
- RCN1 (reticulocalbin 1)
- RGN (regucalcin)
- RNF13 (ring finger protein 13)
- SGK3 (serum/glucocorticoid regulated kinase family member 3)
- SGSM1 (small G protein signaling modulator 1)
- SLC22A23 (solute carrier family 22 member 23)
- SLC25A16 (solute carrier family 25 member 16)
- SLC31A1 (solute carrier family 31 member 1)
- SLC38A12 (solute carrier family 38 member 12)
- SLC49A4 (solute carrier family 49 member 4)
- SMIM19 (small integral membrane protein 19)
- SPPL2B (signal peptide peptidase like 2B)
- STX1A (syntaxin 1A)
- TAF1D (TATA-box binding protein associated factor, RNA polymerase I subunit D)
- TIMM17B (translocase of inner mitochondrial membrane 17B)
- TM7SF3 (transmembrane 7 superfamily member 3)
- TMEM106B (transmembrane protein 106B)
- TMEM222 (transmembrane protein 222)
- TMEM231 (transmembrane protein 231)
- TPK1 (thiamin pyrophosphokinase 1)
- TPP1 (tripeptidyl peptidase 1)
- TPPP (tubulin polymerization promoting protein)
- TRO (trophinin)
- TSPAN3 (tetraspanin 3)
- TTYH3 (tweety family member 3)
- UBL3 (ubiquitin like 3)
- UBTD1 (ubiquitin domain containing 1)
- UNC5B (unc-5 netrin receptor B)
- UQCC2 (ubiquinol-cytochrome c reductase complex assembly factor 2)
- VGLL4 (vestigial like family member 4)
- VPS54 (VPS54 subunit of GARP complex)
- WASF3 (WASP family member 3)
- WWC3 (WWC family member 3)
- YPEL5 (yippee like 5)
- ZEB1 (zinc finger E-box binding homeobox 1)
- ZNF503 (zinc finger protein 503)
- ZNF580 (zinc finger protein 580)
- ZNF658 (zinc finger protein 658)
